Organism: Rattus norvegicus
Source: Enrichr library Aging Perturbations from GEO
Set type: genes differentially expressed between older and younger samples
Resource: http://www.ncbi.nlm.nih.gov/geo/

Up-regulated or higher (330):
Abca8a, Abhd17a, Aco2, Actb, Adgrb2, Adgrb3, Agap2, Agt, Aldoa, Aldoc, Anapc5, Ap2b1, Ap2m1, Aplp1, Apod, Apoe, Aqp4, Arc, Arpc4, Atp1a3, Atp1b2, Atp5f1d, Atp5f1e, Atp5mf, Atp6v0c,
Atp6v1f, Atrnl1, B2m, Bap1, Basp1, Bcas1, Bex1, Brsk1, Bsg, Bsn, Grcc10, C1qa, C1qb, C1qc, C3, C4a, Calr, Caly, Camk2b, Capns1, Cck, Cd63, Cd74, Cd81, Cfl1,
Chchd10, Chd3, Chi3l1, Ckb, Clstn1, Clu, Cmtm5, Cnih2, Cnp, Cops9, Coro2b, Cox5b, Cox6a1, Cox7b, Cpne6, Crip2, Cryab, Csf1r, Csrp1, Cst3, Ctsb, Ctsd, Ctsh, Ctss, Ctxn1,
Cx3cl1, Cyp46a1, Dbndd2, Ddit4, Ddn, Ddt, Dgkz, Dnm1, Dtx3, Dynll1, Ech1, Edf1, Efnb3, Eid1, Eif1, Eif3f, Eno1, Erh, Erp29, Evi2a, Fau, Fcer1g, Fcgr2b, Fcrl2, Fez1,
Fis1, Fkbp8, Fmnl1, Ftl1, Fuca1, Fxyd1, Gabarap, Gapdh, Gfap, Git1, Glul, Gng3, Got1, Gpi, Gpnmb, Gpx4, Grina, Grn, Gstm1, Gstm7, Gstp1, HBA1, Hcfc1r1, Hdac11, Hexb,
Hibadh, Hivep2, Hnrnpl, Hpca, Hras, Icam5, Ifi27, Igfbp7, Iscu, Itih3, Itpka, Jph3, Kifc2, L1cam, Lamp2, Limd2, Litaf, LOC100360056, LOC100360491, LOC100362049, LOC100362543, LOC100363838, Fcgr2al1, Kifbp, Rpl37a-ps12,
Lrp1, Ly6e, Ly6h, Mag, Map1a, Map1lc3a, Map4, Mapk8ip1, Mbd3, Mboat7, Mea1, Mid1ip1, Mien1, Mif, Mink1, Mlc1, Mlf2, Mmd2, Mrpl54, Mrps18a, mt-Co2, mt-Cytb, Mt2, Mt3, Myl12b,
Napa, Naxe, Ncdn, Ndufb10, Ndufb9, Ndufs5, Ndufs7, Ndufv1, Nnat, Npc2, Npdc1, Nrgn, Nsg2, Nts, Ntsr2, Nucb1, Ociad1, Park7, Pcsk1n, Pde2a, Pdia3, Pea15, Pebp1, Pgbd5, Phpt1,
Phyhip, Pink1, Pip5k1c, Pitpnm1, Pkm, Plekhb1, Plppr2, Pou3f1, Ppfia3, Ppp1ca, Ppp1r14a, Ppp1r9b, Ppp2r1a, Ppt1, Praf2, Prelid1, Prkcg, Prmt1, Psap, Psmb7, Ptgds, Ptms, Ptov1, Pygb, Qdpr,
Rab11b, Rab3a, Rasgrf1, Rbfox3, Resp18, Retreg2, Retsat, Prxl2a, Cracdl, Adissp, Rnasek, Rnaset2, Rpl10, Rpl12, Rpl18, Rpl18a, Rpl19, Rpl23a, Rpl26, Rpl27, Rpl28, Rpl29, Rpl31, Rpl35, Rpl37,
Rpl38, Rpl41, Rpl6, Rplp0, Rplp1, Rps10, Rps15, Rps17, Rps18, Rps20, Rps26, Rps27, Rps28, Rps29, Rps5, RT1-Ba, RT1-Bb, RT1-Da, RT1-Db1, Scg3, Scn1b, Scn3b, Sec61b, Selenom, Selenow,
Septin4, Septin5, Serping1, Sez6, Sfxn5, Sh3bgrl3, Shank3, Sirt2, Slc12a2, Slc17a7, Slc22a17, Slc3a2, Snapc2, Snrpg, Sparc, Spon1, Sptan1, Sptbn2, Stip1, Stmn4, Strn4, Syn1, Syp, Syt5, Tacc1,
Taf10, Tecr, Tf, Thy1, Timm13, Tm2d3, Tmem176a, Tmem176b, Tmsb4x, Tomm40, Tomm7, Trappc2l, Ttc7b, Tubb4a, Uba1, Uba52, Ube2e3, Ube2m, Ube2q1, Ubl5, Uchl1, Uqcc2, Uqcr10, Uqcr11, Uqcrc1,
Uqcrq, Vim, Wfs1, Ypel3, Ywhae

Down-regulated or lower (270):
Acsl4, Actr2, Akap11, Akirin1, Akr1a1, Ap1ar, Apmap, Arcn1, Arl2bp, Arl3, Armcx2, Atl1, Atp5f1a, Atp5mc3, Atp6ap2, Atp6v0e2, Atp6v1a, Atp6v1b2, Atp6v1d, Atp6v1e1, Atp6v1h, Bad, Bcas2, Bcl11b, Bhlhe22,
Bnip3, Btbd1, Calm1, Calm2, Capn7, Cbx3, Cct4, Cdc40, Cdc42, Celf4, Cept1, Cert1, Chchd2, Chgb, Chmp5, Chmp7, Cldn12, Cltc, Cmas, Cnbp, Cnih1, Commd8, Cox6c, Cox7a2l, Cox7c,
Crym, Ctbp1, Ctnna1, Cttnbp2, Dgcr2, Dgkb, Dync1i2, Dynlrb1, Dynlt3, Eef1a1, Eid2, Eif3e, Eif5, Emc2, Etnk1, Fgf13, Fgfr3, Foxg1, Gabra1, Gabra5, Gap43, Gbe1, Gdap1, Gdi1, Ghitm,
Glrx3, Gng10, Gnl3l, Golga7, Gpm6a, Gpm6b, Gprasp1, Gprasp2, Gucy1b1, Hmgn1, Hmgn3, Hnrnpa0, Hnrnpab, Hnrnpdl, Hnrnph1, Hnrnpk, Hnrnpm, Hprt1, Ids, Impa1, Itfg1, Itpr1, Kcmf1, Klhl12, Kpna3,
Kras, Lamp5, Ldha, Lmbrd1, Peg3, Luzp2, LOC100912222, C17h6orf62-ps1, LOC503175, Casd1, LOC683751, Lrrc58, Magee1, Map2k1, Mat2b, Mcts1, Mdh1, Mef2c, Mfsd6, Mmd, Mob4, Morf4l1, Morf4l2, Mphosph6, Msmo1,
Nap1l2, Nap1l3, Nap1l5, Napb, Nckap1, Ndfip1, Ndrg4, Ndufc2, Nedd8, Nefl, Nefm, Ngrn, Nme1, Nptx1, Nrn1, Nrsn1, Oat, Oxct1, Pcp4, Pdhb, Penk, Pfn2, Pgam1, Pgm2l1, Pgrmc1,
Pja2, Plcb1, Plp1, Ppa1, Ppp2cb, Ppp2r2b, Ppp3cb, Prrc2b, Psma2, Psma4, Psmb4, Psmc5, Ptges3, Ptn, Ptprn2, R3hdm1, Rab18, Ran, Rap1gap2, Rapgef2, Rbbp7, Rbm3, Rbm5, Rcn2, Reep5,
Rab5if, C5h1orf216, Rgs4, Rgs7, Rheb, Rnpep, Rpl11, Rpl8, Rps15a, Rps23, Rps25, Rps3, Rps3a, Rps4x, Rps6, Rps8, Rtca, Rtn1, Rtn3, Sar1a, Saraf, Sat1, Scg5, Scp2, Sdcbp,
Sec11c, Selenot, Serinc1, Serinc3, Shroom2, Skil, Skp1, Slc25a3, Slc25a4, Slc25a5, Slc4a10, Slc6a15, Snap25, Snap91, Snhg11, Snrpc, Snx3, Srp14, Ssx2ip, Stmn1, Stx12, Stx7, Sumo1, Sumo2, Synj1,
Sypl1, Tacc2, Tbca, Tceal9, Tcp1, Tcp11l2, Thumpd1, Timm8b, Tm9sf2, Tmcc2, Tmem178a, Tmem41b, Tmx3, Tmx4, Tnk2, Tppp, Trappc2, Trappc6b, Trim35, Tsnax, Tspan3, Tspan7, Tspyl1, Ttc3, Tuba1c,
Tuba4a, Tubb2a, Uba2, Uba3, Ube2v2, Ubr3, Uqcrc2, Uso1, Usp14, Vps50, Vsnl1, Wdr13, Yipf5, Ywhag, Ywhah, Ywhaz, Zfand6, Zfp330, ZH16, Zranb2

Set: Rat hippocampus CA1 18 months vs 28 months GSE21681 aging:353
Study: GSE21681
